Tfap2c KO mouse GSE45941 sample 1488
Mus musculus, Enrichr library Gene Perturbations from GEO

Study: GSE45941
Set type: genes differentially expressed after knockdown, knockout, mutation or overexpression of the named gene
Resource: http://www.ncbi.nlm.nih.gov/geo/

Up-regulated or higher (323):
1600020E01Rik, A930004J17Rik, Gadd45g, Isl1, 4930526L06Rik, Fat1, Tgfbi, D3Wsu106e, Lxn, 2700079J08Rik, Lrrn4, D230019N24Rik, Erdr1x, Gle1, E330018D03RIK, Setd1b, B430007K19RIK, Sox11, Folr1, A130012E19Rik, C130057M05Rik, Pttg1, Styxl2, AU020206, Nrp,
C130015C19, 2610202C22Rik, Mest, Gm20274, Crybg3, Hunk, Nuak1, Mep1b, Ehhadh, Mmp9, Cacnb3, Itgb5, Ankrd50, Tes, Ccn2, Mpped2, Phlda1, Gm19313, 3110053B16Rik, Col4a2, Fat3, Smpdl3b, LOC100505087, Cdkn1c, Pla2g7,
Htra1, B430316J06Rik, Kctd10, Has2, Rps15a, Phactr3, Hoxd9, Peg12, Ccnd2, LOC100503146, Crip1, Igf2, Serpinh1, Ldoc1, D19Ertd409e, A430102J17Rik, Dkk1, AU041474, Alx3, AU015836, Ago1, C130034I24Rik, Nod1, Nphs1os, 2310076G05Rik,
Meis2, D3Ertd740e, Calcoco2, Lgals3, Pitx2, Sfi1, Ptger2, Fn1, Dusp4, 5930436O19Rik, 9430037O13Rik, Cldn5, Uba1y, LOC552906, Fbn2, Gm9564, Ca2, D2Ertd93e, Gm19710, Col2a1, Nrp1, Bambi, Xkr6, Kifc5b, Adgrg6,
AK129341, F2r, AA407881, D14Ertd725e, D130084N16Rik, Stard10, AI428301, 9430025N12Rik, 7030407O06Rik, Pnpla7, Gpsm1, AA415437, LOC553089, Krt8, Rhox4e, Gm16233, Lefty2, Bmper, Pmp22, 8030497I03Rik, A930013F10Rik, 9530006C21Rik, Dna2, Gpat3, Fam171a1,
Ubd, Serpina3m, Ceacam10, Serinc5, Pxdn, Slc25a24, Prickle1, Csrnp1, 8430437O03Rik, 5830469G19Rik, Selenop, Irx3, A130064L14RIK, BC048679, D13Ertd37e, Eddm13, Mpp4, E230012J19Rik, GM19827, Chst15, Igfbp3, Snai2, A030007N12Rik, GM20120, Glis3,
Rgs5, Mir100hg, Slc39a7, Rapgef2, Sfrp2, Fkbp4, Platr30, Nfkbiz, Sertad4, D230040J21Rik, Antxr1, Rmnd1, 9930031P18Rik, 2410087M07Rik, Lcp1, Antxr2, Hsdl1, Rbm46, Usp54, Slc35b1, Atg2a, A730059M13Rik, Mbtd1, 2810040C05Rik, GM19773,
6720427H10Rik, Dppa3, Bend3, Cdh2, Sptan1, D430033H22Rik, 5730507C01Rik, Tenm4, Srrm2, Radil, Fbxl19, Tshz1, D18ERTD232E, T, Lefty1, Ino80, Pgm2l1, 4933411D12Rik, Plcd1, Dlk1, Mkx, 2610319H10Rik, Cpxm1, 6330417A16Rik, Tatdn2,
Cdh11, Crispld2, Fndc3c1, Gm5879, 2810043O03Rik, Rnf128, Pth1r, Tmem132c, Serpinb9b, Id3, Tex13b, Slc27a3, Frem1, 9930017N22Rik, Mex3b, Slc40a1, D1Ertd564e, AA415038, A730062M13Rik, Srgn, 2510017J16Rik, Tsacc, 1700056N10Rik, Ina, AU014972,
D130023J23RIK, Rhox9, Calr, Nmb, 2610028L16Rik, Fos, AA409587, Id2, D8Ertd51e, B830007D08Rik, GM3626, Has3, Dcpp2, Marchf8, 2810427A07Rik, Snhg26, Pkdcc, Tm6sf1, Gata3, Igfbp4, D230040A04Rik, Hmga2, Adcy6, Gm527, GM19858,
D5Wsu152e, BC046401, D430013B06RIK, Sfmbt2, 8030447M02Rik, Tagln, D630038D15Rik, Frem2, Dlx2, B130055M24Rik, E230008O15Rik, Samd9l, Aif1l, A630072M18Rik, Farp1, Zfp869, Spink1, Chdh, Ly6a, 5830400J07Rik, Khdc4, Abhd17c, AI131651, Dact1, 4833441D16Rik,
4432414F05Rik, Plagl1, 2610027H17Rik, C77673, Greb1l, A430108E01RIK, Adgrl2, B3glct, Irx5, Shroom4, Spta1, D2Ertd612e, Gask1b, Cerk, Uaca, Cfc1, B230117O15Rik, Atg16l2, B430203I24Rik, Rbm4b, Lrp4, Slc4a2, Prrx2, 5930405F01Rik, C230037E05RIK,
Pik3r3, D15Wsu126e, Gm9, Fzd2, Hey1, Slfnlnc, H19, Rhox6, Dancr, Cd24a, D2Ertd112e, Irgm1, 5730471H19Rik, Aass, Ccdc25, Tgfb2, Rimkla, 9030425P06Rik, Pdk4, Gm4076, Snhg7, 6430537I21Rik, B130021B11Rik

Down-regulated or lower (277):
Slc47a1, Ggt1, Stmn3, Nqo1, Lrriq4, Rhox13, Hormad1, Psma8, 1700097N02Rik, Apod, Ulbp1, Pgm1, Gli2, Snhg14, Btg2, 1110006E14RIK, Zfp146, Cryzl1, Nefl, Crybg2, Zfp626, Pcsk1, Ndrg2, Lrrc34, Neurod1,
Smarcd3, Stard4, St8sia1, Rab33a, Rrm2b, Bnipl, Calb2, 1700001G11Rik, Pgk1, Slc67a1, Phkb, Pltp, Klf4, Ct55, Ca8, Lipc, Rdh11, Hibch, Cdo1, Zfp991, Knl1, Tiparp, Dynlt3, Nampt, Rhov,
Syce1, Qprt, Cbr3, Xlr4c, Pura, Egln3, Mirg, Pde9a, Gm2223, Tmem205, Polr1has, Accsl, Phgdh, Timm8a2, Rlf, Dazl, Maoa, Sohlh2, Cd79b, Gna15, Stc2, Clybl, Xlr3b, Rasgrp2, Txnip,
Scd2, Atp6v1a, Tnfsf13, Matn3, E330020D12Rik, Ankrd35, 2410003I16Rik, Mef2b, Ephx2, Trib3, Eno1, Irag2, Efhc2, St8sia6, Cth, Hebp1, Tnfsf13os, Pi4k2b, Cobl, Spryd7, Ncapg, Nudt12, Wdr35, Pdcl2, Nap1l3,
Cmklr1, Iqgap2, Stk26, Fah, Tstd3, Scd1, Itm2a, Bnip3, Rex2, Krcc1, Psph, Ctbs, Ica1, Cyp1a1, Inhbb, Hk2, Pof1b, Slco4a1, Vps35, Lrrc31, Spic, Serpinb6c, Ahcyl1, GM19310, Tcfl5, B3gnt5,
Nubpl, Tmem181c-ps, Msl3, Patl2, Klk1, Adat2, Coxfa4l3, Prelid2, Zfp775, Dr1, Steap1, Prps2, Sh3bgrl, Prps1, Pnma2, Phlda2, H2-Q2, Tubb2a-ps2, Gm4596, Siah2, Krt7, Upp1, Cep135, Rab18, Khdc3,
Suclg2, Sgk3, A2m, Sycp3, Mst1, Ccdc112, M1ap, Nupr1, Pir, Gpat2, Plaat3, Misp3, Rhbdd1, Elovl7, Mcf2, Ddx4, Tmem181b-ps, Gpx7, Gpx2, Ampd3, Macroh2a2, Nt5dc1, Tubb2b, Oas1a, Rap1gap2,
Ckmt1, Rian, Cd1d1, Ccdc160, Lrrc2, Stmn2, Slc25a31, Cd68, Fbxo17, Bcap29, Efcab15, LOC100047957, Nefm, Raet1a, Tpi1, Rec114, Trim63, BC005561, Mael, Igip, Retreg1, Stk31, Nkx6-3, Mpzl2, Plekhb1,
Mrs2, LOC100040601, Nxt2, Hnrnpf, Grtp1, B830012L14Rik, Macrod1, Ddit4, Nedd1, Bhlhe40, Wfdc2, Ly75, Hck, Chac1, Nlrp4f, Fgd5, Rhox5, Dmrt1, Smarca1, Ldha, Pfkp, Gm2137, Bbs9, Fkbp6, Rwdd2a,
Rab29, Gm21283, Myh14, Kdelr3, Prkaa2, Pnma5, Zfp229, Nuak2, Piwil2, Focad, Hspb8, H2bc4, Mt2, Pla2g12a, Fahd1, Gli1, Nxf3, Sfxn3, Meg3, Emp1, D1Pas1, Tex11, G0s2, Sowahb, Ufsp2,
Jakmip1, Ttc29, Fyn, Ttc21b, Echs1, Ell3, AW046287, Aldh6a1, Hsf2bp, Cdkn2a, Pde8a, Crxos, Urah, Cfap300, Niban1, Plod2, Ocln, Anxa4, Klk8, Ushbp1, Tex14, Tagln2, Calca, Hal, Fmr1nb,
Calml4
